Organism: Homo sapiens
Source: Enrichr library RNAseq Automatic GEO Signatures Human
Set type: genes differentially expressed between conditions of a GEO RNA-seq study

Up-regulated or higher (250):
ABCB6, ABCD1, AC006116.27, AC104532.2, ADAMTS3, ADGRG1, ADM2, AEBP1, AGO2, AGPAT4, AGR2, AHDC1, AHNAK2, AKR1C3, AKT3, ALAD, ALDH1L2, ALG11, ALS2CL, ANGPTL2, ANK1, AP000936.1, APAF1, APOE, ARHGAP29,
ARHGAP31, ARRDC3, ATOSB, ATP10D, B3GNT5, B3GNT9, B4GALNT3, BFSP1, BID, BIRC7, BMAL1, BOK, BTBD3, C17orf107, C1QTNF6, C3, C4A, CALHM2, CALHM3, CALU, CCDC102A, CCDC186, CCDC85A, CDKL5, CDON,
CDS1, CEBPB, CGN, CGNL1, CHI3L1, CHPF, CHPF2, CHRNA9, CHRNE, CLDN2, CLIC3, CNGA1, COBL, COL6A1, COL6A2, CORO2A, CORO6, CPEB2, CRIP2, CYLD, CYP1B1, DDR1, DENND2B, DICER1, DKK3,
DNAJB4, DNAJC19P9, DPY19L1, DSC2, DTX4, DYRK2, EEIG1, EHD3, EIF2AK3, ELFN2, ENPP4, EPG5, EPN3, EPS8L1, ERC1, EVI5L, FAM114A1, FAM217B, FAM222B, FBXO2, FERMT2, FGD4, FGFBP1, FKBP14, FLNA,
FLRT2, FUT2, FUT3, FYB1, G3BP2, G6PD, GAS6, GASK1B, GCNT2, GLIS3, GOLGA3, GPAT3, GPC1, GPR155, GPR37, GPRC5B, HECW1, HERPUD1, HIVEP3, HMOX1, IL1R1, IL2RB, IL6ST, ITGA1, ITSN1,
KATNAL1, KLHL2P1, LDAF1, LGALSL, LMTK2, LRRC3, LRRN1, MAPK8IP3, MCFD2, MFSD6, MKNK2, MLXIP, MROH6, MSRB3, MST1R, MTHFR, MUC1, MYL9, MYO18A, MYO1C, MYORG, NACAD, NACC2, NDRG4, NDST3,
NETO1, NIPAL3, NOTCH3, NQO1, NRBF2, NRXN3, NSMF, NYAP2, ORAI3, PAG1, PANX2, PCDH7, PCDHGC5, PIERCE2, PIEZO1, PIK3C2B, PIP5K1C, PLA2G4F, PLPPR2, PLSCR4, PPARA, PRLR, PTPRB, QPRT, RAB27B,
RAP1GAP, RASA1, RASA3, RASA4, RASD2, RASSF7, RASSF8, RETREG1, RHOQ, RIMS3, RIOK3, RIT1, RORC, RP11-34P13.15, RP11-514P8.7, RP5-850E9.3, RPL6P27, SDC1, SELENOW, SEMA3B, SERPINH1, SESN3, SH3BP5, SHC1, SIX2,
SLC1A5, SLC26A7, SLC38A12, SLC67A1-AS, SLC6A9, SLC7A11, SNCA, SNX29, SNX30, SPINT1, SPP1, STAP2, STEAP3, STRA6, STYX, SULT1A3, SYNGR2, SYVN1, TAPBP, TBC1D17, TDO2, TECPR1, TGFB1I1, THSD4, TMC6,
TMC8, TMED7-TICAM2, TMEM184B, TMEM263, TMEM63C, TMEM92, TMTC3, TOR4A, TRIM16, TRIM16L, TSHZ2, TSKU, TTC22, TTC39A, UBE2H, UGCG, UHMK1, VCAN, VGLL3, WIPI1, XBP1, YAP1, ZBED2, ZCCHC24, ZHX1

Down-regulated or lower (250):
SGO2, BDP1, NUSAP1, KPNA2, STAMBP, BRI3BP, MTBP, CDCA8, DEPDC1B, TICRR, NPHP3-ACAD11, MZT1, RNGTT, HJURP, CDCA5, KIF18B, E2F5, SNX12, NCAPD3, PPIH, KIF23, OXA1L, MAN1A1, NIPSNAP2, ANGEL2,
ZFYVE16, CENPE, BROX, FAF1, LMNB1, PRKD3, RAD51AP1, AURKB, KLHL18, TMPO, TTK, PARP1, MMP13, ARHGAP19, ITGA4, HYLS1, SCARB2, M6PR, BIRC5, AFF4, RRM2, KIF4A, PBK, SNRNP27, MTPN,
PLEKHA5, TEX15, TLCD4, RACGAP1, TMED4, NEMF, SLC68A1, BLTP3B, RC3H2, AAGAB, DMAC2, CCP110, UGP2, IFIT2, GOLGA7, EXOSC1, ZDHHC21, SNX24, GPR160, MCM7, IFIT1, LSM14A, GET1, ALCAM, PRC1,
ESRP1, MAD2L1, SHOC2, BUB1, HOOK1, LEPROTL1, IFIT3, RP11-296A16.1, CHPT1, HPS3, SEC11A, PPIP5K2, SPAG5, CDC20, PHF8, HSD17B11, TLE4, SPTY2D1, CCNB1, BUB1B, ASF1B, BIVM, KIFC1, SPC25, DNA2,
PPIG, HMGB3, PPIC, ARLN, TXNRD1, AURKA, TSN, ALDH1A3, MED10, NCAPH, ATP6V1A, BLM, SMIM15, PDCL, OBI1, RTKN2, ZNF736, NCAPG, H2AX, E2F1, ZNF28, KIF15, FOXK2, GPHRB, S100A10,
IFI44, MFN1, EEF1AKMT2, MCM10, EDEM1, STARD7, YTHDF2, DEPDC1, TIMM17A, ZNF410, CHAF1B, NDC1, TPRG1L, ESCO2, GLO1, FOXO3, RAB28, ATG4C, XRN2, C1orf198, HOXA10, SKP2, UTP20, RTF2, CCNB2,
KIF2C, NDC80, KIF11, IGF2BP3, RRN3, NEK2, FBXO5, CDC25C, SMC4, RABL3, RP11-110J1.2, PXN, RER1, NLN, HELLS, TP63, BUD13, SRI, GATAD2A, OCRL, PTBP3, PLCB3, EAF1, MNS1, UBE2C,
EIF3H, HMGB2, TTC21B, ECT2, DENND6A, DCP2, UBE2S, HERC5, DDX60, UBE2E3, NFYB, POLDIP2, ATAD2, CTSO, FEM1B, CCNA2, FRRS1, FECH, TMED2, MPP1, FAM107B, ZWINT, LPAR4, NUCKS1, ARL6IP1,
TPX2, SUDS3, PCGF5, RMI2, CHERP, PTTG1, RBPJ, DLG1, RFC3, BCL7A, NEDD1, SYPL1, MOB4, FAM20B, FAABTP, INTS2, QTMAN, KIF14, HABP4, ARPC1A, ZNF709, DARS2, GPC6, PM20D2, SKA3,
ERLEC1, CNOT6, OSTM1, SMURF2, THAP12, RP11-20I23.3, CDK1, ATP13A3, SF3B1, TRAPPC6B, PRKAB1, DEK, NADK2, CDCA2, CKS2, STARD3NL, DCUN1D1, NPIPB6, MIPEP, DDI2, ALG9, ERCC6L, SMC2, LARP4, PRKX

Gene set: Non-Genetic Involving B4 Paxillin GSE155605 1
Study: GSE155605
